Neutrophil Gene Adult-Onset Disease GSE150996 1
Homo sapiens, Enrichr library RNAseq Automatic GEO Signatures Human

Study: GSE150996
Set type: genes differentially expressed between conditions of a GEO RNA-seq study

Up-regulated or higher (250):
SYT2, CASTOR2, SMURF2, NLRP1, MPRIP, VWF, WDFY2, ZRANB1, ENDOV, TM9SF3, ANGPT1, SRPK2, ERN1, DFFBP1, LMBRD1, FUZ, SLC24A1, CXCL6, DTX4, FCMR, SEC14L1, SPAG9, VMP1, ZFP36L2, ZNF609,
ATP2B1, HDAC9, CLEC7A, CASK, SARAF, SMC4, PDE3B, MEF2C, PKN2, GPR162, PHOSPHO1, CLCN4, MAP2K7, CASS4, CPPED1, EFHC1, GAB1, RUNX2, NLRP3, JMJD1C, FNBP4, PACS1, RAPGEF2, TSPEAR, GPX2,
RPGRIP1, AGAP1, KLF3, SLC48A1, UBE4B, TNRC6B, PHF24, GRK5, DCAF15, TTC9, MPEG1, AKT1, ZNF567, CTDSPL2, SUSD2, MORN3, SDC2, MCM5, REV3L, MCM7, TAF4, ICA1L, TNKS, IDS, RPGR,
FOXN3, RELL1, HEY1, WHRN, NAAA, ASXL1, PPP1R12B, TMX4, ZNF274, PBX2, IRAG2, ESR2, ERCC1, CNNM3, CCL4L2, FOXP1, PMAIP1, CCN3, JMJD7-PLA2G4B, MEGF6, RP11-44F14.1, PLCB1, PLEKHG3, SLC4A10, RNF125,
SMPDL3B, CLEC9A, MAML2, EPHB1, CNOT10, DGKG, BMF, ITPK1, KATNBL1, AC254995.1, CBX7, SLC5A3, TSPAN13, RPSAP36, HOPX, GPR75, TXNDC16, ZNF395, LMBR1L, EVI5, ZNF788P, FAM117B, CYP2R1, FUS, ZNF771,
SET, ATOSA, MAP1LC3A, ABI3, SMS, TIGD3, AGAP14P, WRN, NCOA4, MTERF2, FANCD2, SEC61A2, CACNB4, GRAMD1C, HHLA1, EPB41, NARS1, BANP, WLS, RPS6KA5, KSR1, KIF27, CIRBP, RIF1, TPPP,
CDK19, AC125232.1, ANKAR, ZNF767P, MFNG, GPX4, SFI1, MAPK8, ARSG, NT5DC1, XYLT1, PSME4, RP11-274B21.1, SIGLEC17P, TUT4, MTURN, CSE1L, CFAP45, UBE2E3, HVCN1, FRY, AGAP7P, CLN8, TCF20, ZNF66,
TGIF2-RAB5IF, LYRM9, CDIP1, REX1BD, CD4, AMPD2, MOK, DADB-127H9.10, MARCHF8, NAB2, KMT5C, ABTB3, NCOR2, PBXIP1, RMND5A, TCTN1, RTN1, FSCN1, WBP11, DLG5, ADAM28, PKP4, OGFRL1, PPP2R2B, TMEM164,
TPPP3, JARID2, TMCC1, SKI, MPZL1, FAM53B, LPIN2, DUSP7, PELI1, MED30, CABIN1, KLHDC2, SLC45A4, SCAP, ZMIZ1, CUEDC1, PVR, CSF1R, PPP1R14BP3, P2RY10, NHS, NDE1, CTBP2P8, ZSCAN18, SYTL2,
MIB2, FMNL2, RGPD8, MED25, ZNF266, KIT, MTCH1, SPP1, RABGAP1L, AGAP10P, RP1-229K20.5, AGAP4, EPHB6, OSBPL5, OTX1, FAM174A, GSE1, ZNF652, CTNNBIP1, ADK, CXCR4, NFIC, KY, BRD1, MTMR12

Down-regulated or lower (250):
FHIP1B IFI30 TMEM87B IPO11 ANXA1 MAP2K6 AC007325.1 BPGM CLTCL1 LENG9 PIM1 KIF1B CEACAM6 MMP9 OSCAR MS4A6A CRYBG1 SUCLG1 CD24 KLHL2 FLVCR2 KREMEN1 PFKFB2 ANKRD55 DACH1
VPS9D1 CAMKK2 NFKB1 RBMS1P1 FCGR1CP GPRIN1 GAS7 SERPINB10 PTK2B MAD2L2 CD177 S100A9 CLEC4D PCMT1 CTSA PRCP SLC25A20 LIMK1 STOM BCL2L1 HPSE ZDHHC19 TWF1 FCER1G MYL12A
UPP1 GYG1 SNX12 IL2RG DDIAS GRINA TP53I3 PIWIL4 RP11-33B1.1 METTL9 UBE2E1 GSTO1 RAB32 ATG9A GBA1 MPO LYPLA1 DIAPH2 SLPI CCND3 TNIP1 LIMS1 AIM2 RP11-848G14.5 ANXA3
ZNF319 TCN1 RNASE2 H2BC12 TOR4A S100A12 FSTL3 BLOC1S1 ELANE DSE PRKCD ZC3H3 SGTB ADGRE1 CD274 DHFR FLOT1 BRI3 TRPM2 AC018755.18 ST3GAL2 MARCHF3 PSMA6 ATP2C2 LGALS3
LDLR LTB4R GABBR1 ATG7 DNAJC13 CLEC5A INHBB CRISP3 ANKRD22 CD48 CSGALNACT2 ARHGEF17 AZI2 PPM1N CARD14 FKBP5 PIK3AP1 TES ILK LILRA5 JAK2 EML2 GPR141 OLFM4 AGTRAP
CYP1B1 IL18R1 TNFSF13 LAIR1 TSPO YWHAH IFITM1 C1orf162 H2BC6 POLE4 KIFC3 UBE2F COL17A1 SLC68A1 SLC26A8 TMEM165 LTF SLC26A11 MAPK14 BATF SDHAF3 SLC25A40 PGD SLC26A6 CTSD
E2F2 H3C10 ATP8B4 TBC1D8 RAB10 SMARCD3 IRAK3 LCN2 CDHR2 RTN2 HK3 RUNX1 RP11-124L9.2 CEACAM8 FSTL4 F5 MILR1 MUC1 LRRN1 SPATC1 DEFA3 ITGA9 MMP8 PLPBP PTPN2
UNC5A CD63 VNN1 ITGAM PLGRKT PLAC8 KIAA0930 PSTPIP2 CHPT1 CTNNB1 PPP3CB SYNE1 MCTP1 CAPN3 PADI4 CAMP MGAM2 ENO1 FBXO9 CX3CR1 KCNH3 CYBB NCKAP5L PGLYRP1 H4C9
UBQLN2 SLC28A3 SQOR PXK RP11-974F13.5 SS18 PLP2 MTF1 DYSF H2BC12L VAT1 RP11-98J23.1 USB1 SMPDL3A CACNA1E TLR5 PECR ERG ACSL1 NLRC4 BST1 FCN1 DNASE1L1 RHBDF2 CAPG
FUT4 ELMO2 FOLR3 WSB1 ACVR1B LRRC70 AKIRIN2 DRAM1 HP SLC25A24 RETN CAST NAIP AOAH SGSH BPI BMX AP3B2 CNIH4 DEFA1B GRN S100A8 DDAH2 EIF1B SNX3
